Set: BRD-K23831817
Species: Homo sapiens
Database: Harmonizome dataset LINCS L1000 CMAP Chemical Perturbation Consensus Signatures
Set type: small molecule perturbation
Association: gene-small molecule associations by differential expression of gene following small molecule perturbation
Measurement: gene expression by L1000 assay

Increased expression (241):
MSRA, ADGRA3, BMP8A, DHDDS, SLC12A3, CERK, HAO2, LITAF, SLC5A2, CEBPD, NEUROD2, GDPD5, LIAS, GRM1, SLC8A2, CCL25, USP2, PIAS2, KCNJ4, DSN1, PGLYRP1, DEFA4, SLC25A37, GGA1, DENND2D,
CA4, KHK, CNGA1, KCMF1, DGCR5, CRYAA, THOP1, SNU13, NTRK3, KLHL23, GPD1, KCNAB3, UMOD, PGM5, NECAB2, ERGIC3, CNN2, CSF2, HIRIP3, UBE2G2, MTARC1, NPHS2, CAMP, KCNMB1, SLC13A2,
RHOB, MIR600HG, SLC30A3, BPI, FCGRT, PLEKHJ1, LMOD1, DPP8, AQP2, KIFC3, MOBP, PAX6, KIAA0319L, CRYBB1, LETM1, TLE2, DPEP1, CSNK1G2, NFE2L2, PACSIN3, CDA, LGMN, LARS1, CEACAM8, SLC66A2,
CPNE6, MIR124-1HG, STARD8, MYL9, CADM3-AS1, AKIRIN1, CSDC2, PTH1R, GBA3, RAB11FIP3, FOXE3, NHLH1, BFAR, COMMD4, HP1BP3, DACH1, MUTYH, ART3, CENPBD2P, CAVIN1, KLF1, PACS2, ASMT, PPP2R5D, TREH,
NDUFS7, LZTR1, ZER1, MOG, TGFB1I1, GAB1, CHN2, RTL8C, HIRA, BOK, SLC29A1, PDLIM7, GIPC2, CACNA1H, CLC, MPHOSPH8, NCAPH2, SH3GL1, PRKAR2A, TMEM184B, MYO5C, PTGDR2, EPM2A, PTMA, APOM,
HOXA4, TRMT61A, PAIP2B, MRGBP, AURKAIP1, SLC22A8, SH3GL2, MTCH2, BCL2L11, CD5L, NEUROD6, SRRM1, NTAN1, KL, TACC1, MRPL36, GABRG2, TAGLN, PRG2, CACTIN, CFL1, GABRA1, SERPINA4, OLFM4, TZMP1,
TRHDE, PHB2, CISD1, XPNPEP2, AJAP1, CPLX2, PPFIA2, POLE, PRDX2, ADM2, PIP5K1C, POLR2D, ZNF696, SCAMP2, PKP1, SLC2A8, KCNQ1, EIF4B, PRKRIP1, TRPM6, NELL1, ANAPC2, SRRD, MED9, TMEM151B,
ART4, PRKAR1B, ANXA3, RASSF1, CA14, ATP5MF, MMP8, ZFR2, CUBN, FHL3, PLIN1, RECQL4, RSL1D1, H1-0, ORAI2, ALKBH4, GPATCH3, PDLIM1, RPL3L, DENND5B, RPP14, AQP3, PDE8B, GRM3, CCDC85B,
SYDE1, ALPG, PTPRB, EHD1, HPCAL1, INAVA, ALX3, PHYHIP, TRMT2B, RAB11FIP5, COX5A, PDK2, SPAG11B, FBXL18, EGFL7, ALB, ATP5MG, METTL22, PLTP, TEX14, MKS1, ZCWPW1, SLC22A6, TNIP1, MXRA8,
YTHDF1, PHACTR2, KIF14, LMO1, TUBD1, PAM16, MAST2, KRT10, CDKN1C, CACNG2, CRYBB2, HGH1, ADAM22, PAH, LILRA2, ETNK2

Decreased expression (202):
LAMP2, CPNE3, ARL6IP5, ZNF217, SELL, NPR2, PGRMC1, AHR, ITGB8, PKNOX2, DDX60, RRAS2, TRIM22, AVL9, HOXB6, DUSP14, ADCY7, CD226, BCL6, ACAP2, TEC, SNX19, MFN1, C5orf15, TFCP2,
SYPL1, PLA1A, XPO1, IFI44, ARL4D, ATP2C1, TDO2, OSBPL3, IL1RAP, PCYOX1L, GSTA4, UBE2A, PROS1, EGFR, SP100, CTR9, EIF4A2, LAMP3, MCCC1, ZNF451, ARSJ, TOP2A, FAM30A, ASCL1, MMP26,
COPB2, HTATSF1, PRSS12, MPZL1, TCHH, HTR3A, BEX4, ABI3BP, PAPSS2, EGFL6, LAT2, TNFRSF10B, CRTAC1, CFB, STK17A, ZNF432, CALCRL, KIFAP3, NUP88, EMC2, IFI16, POPDC3, SIX1, CTSL, ACVR1,
MED1, BBS4, MED4, TMED5, PTPN6, COL21A1, MTFR1, VAMP7, ABCA12, GRAMD2B, PCBD1, MED23, ATP6V0E1, HLTF, GNA15, CRNKL1, ANXA4, UBXN4, CASK, RTCA, TAF1D, ZDHHC13, SLC35A1, RHBG, PMCH,
ITPR2, NT5E, TASOR, LTA, PLSCR1, LAMA4, ALDH3B2, ITSN2, FLRT3, PRKCI, IL1R1, TWSG1, CFI, CP, ARFIP1, CDC23, SMC3, PSMB8, UNC5C, FOXI1, KLK7, VPS26A, SORL1, ABCA3, ETV5,
POM121L2, ZNF701, ATP6AP2, CLEC2B, COPB1, DOCK10, ANOS1, ACKR4, ANKRA2, OSR2, EXOC6B, SYT11, GTF2H4, MYO6, RUNDC3A, LIMS3, ZNF443, EPYC, NSF, PCOLCE, MEG3, IL15, IL37, EMP1, RTP4,
TPP1, SFSWAP, PTHLH, CYP1B1, TRAPPC13, SOCS3, TRPC4AP, PDCD10, PIK3CA, PCNA, IFNGR1, MYOF, PANX1, BHLHE41, TLR2, NCK1, ACTL6A, DNAJC13, TP53BP1, NBR1, SGPL1, DCPH1, SKIC3, PRKAR1A, ITIH5,
F5, ZNF195, SNAI2, ZNF606, DAG1, WDR91, DPY19L4, ZNF23, WFDC2, TRPC6, CD46, FNDC3A, UXT, LACTB2, PPFIBP1, COL3A1, SRPX, SNX13, STK17B, NR4A2, ZDHHC11, SEC24D, SEMA4D, CCNA1, CLIP3,
PLAG1, CBX1
